Coexpressed Gene Module M19A From Cerebral Cortex PMID18849986
Homo sapiens, Enrichr library HDSigDB Human 2021

Study: PMID:18849986
Set type: gene signatures collected for Huntington's disease research
Resource: https://www.hdinhd.org/

Genes (306):
TIE1, CSNK2A1, PHF1, R3HDM4, CTAGE8, PVR, CWC25, PABPN1, COX10, BCS1L, FANCC, SIGLEC6, ITPKC, TGFB2, GNRHR, CNR2, UBE2L6, RIN1, PSG9, MED9, RBM15B, NOP2, PSG4, CEACAM6, NAP1L4,
FICD, PAFAH2, SIRT3, SERPINB13, MAN1C1, NEUROD2, CCDC177, CHRNA5, TRMT2B, SLAMF1, VPS52, DRD5, SHMT2, PRKAR2A, OGFOD2, HSF2BP, PLAC8, RMND5A, UBE2G1, AGPAT2, FCGR3B, TARS1, MVK, PRKACA, NFYA,
IL22RA1, TSHB, SASH3, KLF7, KATNIP, WASHC3, PCLAF, PLA2G4B, MRPL19, SPTLC2, CD80, ARL5A, MBD2, CHST4, RUSC1, CA12, LAT2, TBX6, KLRG1, TRIM38, CTAGE4, JMJD7-PLA2G4B, P2RY4, TP63, TK2,
TMPO, PAX8, SPSB1, IL17RC, WWOX, CLCN5, RAD51D, TRAPPC9, CXXC1, GIGYF2, THBS1, MIIP, CCHCR1, PML, NTRK3, CPA2, PTCRA, LY6G5C, ANXA8, SAP25, VWA8, MIEF1, CTAGE9, METTL1, FAXDC2,
N4BP1, TMPRSS15, UBE2D1, PIGL, PIK3R5, LIMA1, RALA, RPGRIP1, HDAC6, PRKD2, TAOK2, VEGFA, PKMYT1, DERL2, TSPYL2, SCAPER, NOCT, IDE, CDK16, MXRA8, PAPPA2, ANXA7, HOXC4, IQCK, RABEP2,
RASSF7, SLC22A4, USP39, PSG8, ZNF629, TAS2R16, WRAP53, KLK13, SLC25A36, TBC1D22A, KLHL20, PLSCR3, FASTK, CLP1, AFTPH, AGFG1, APOC4, TCTN3, KRT2, AGTR1, CTNNA1, MIA2, OR12D2, PEX16, ITGA10,
NUSAP1, SYNE2, MYO15B, ACP2, SLC38A7, ARNT, CEACAM1, CD40, MMP14, LRCH4, CPN1, ROS1, TRIM10, YIPF6, CATSPERZ, FMO4, SRSF10, BBOF1, UBE2C, FCGR3A, IGHMBP2, ADAM19, RAD9A, ATG13, GSK3A,
CD33, AFF2, IFT38, NPY5R, ACRV1, SEMA6D, IFT52, CPED1, CD248, ANXA8L1, DNPEP, DMWD, MFAP5, LSM1, ERP44, APOC2, CABYR, CTAGE1, SLC1A7, TBC1D9B, MAN2C1, WDTC1, MB, MLPH, MIER2,
POLR3E, CTAGE15, GABRR2, RAB36, SFSWAP, WIPI2, AVPI1, ADAMTS9, FBXW2, GDF9, ARIH1, CEACAM5, CEACAM7, ZNF839, XPO6, OXTR, HMGA2, PCGF2, CSN2, IL16, MON2, KDM6B, SIAH2, SNAP29, MYO1A,
PSG7, AR, ZNF23, CFAP74, SEMA4G, AIPL1, VIPAS39, GABRR1, VRK3, SLC2A1, FXYD3, THAP4, ISG20L2, EPS15L1, HNMT, DCT, EDAR, LAX1, CTAGE6, SNX13, PDE3B, GGA1, OR12D1, EXPH5, PATZ1,
SZRD1, RIF1, PRL, CKS1B, CYREN, TMEM74B, KIF2C, MLH1, CSNK2A3, BCL2L1, SCN10A, PBRM1, PSG3, RBBP4, CDC50B, MASP2, DDIT3, PSG1, TRIM14, KLF5, PLA2G6, GRM6, ART1, MKNK1, FZD4,
RBMX2, CDK4, VPS11, QTMAN, TDO2, DHX32, LTBP2, RPP38, MYO5C, KLHL9, CHRNB3, ERCC6, JAK3, ATP6V1D, INHBC, PGLYRP4, E2F1, SIRT5, PXMP4, MID2, TSPAN32, HFE, ASB1, TACR1, MPP3,
PSG6, CCDC9, MED8, HGH1, KLF12, GRK2
